Gene set: atovaquone-4201
Species: Homo sapiens
Database: Harmonizome dataset CMAP Signatures of Differentially Expressed Genes for Small Molecules
Set type: small molecule perturbation
Association: gene-small molecule associations by differential expression of gene following small molecule perturbation
Measurement: gene expression by microarray

Increased expression (100):
- SCD5 (stearoyl-CoA desaturase 5)
- SPEG (striated muscle enriched protein kinase)
- LSS (lanosterol synthase)
- PMS2P3 (PMS1 homolog 2, mismatch repair system component pseudogene 3)
- NCF4 (neutrophil cytosolic factor 4)
- LINC03124 (long independently transcribed non-coding RNA 3124)
- NDRG2 (NDRG family member 2)
- COMMD4 (COMM domain containing 4)
- KIF13A (kinesin family member 13A)
- IGHG1 (immunoglobulin heavy constant gamma 1 (G1m marker))
- COL4A6 (collagen type IV alpha 6 chain)
- TTLL4 (tubulin tyrosine ligase like 4)
- TFCP2L1 (transcription factor CP2 like 1)
- PDPR (pyruvate dehydrogenase phosphatase regulatory subunit)
- RANBP1 (RAN binding protein 1)
- DNAJA4 (DnaJ heat shock protein family (Hsp40) member A4)
- NRP1 (neuropilin 1)
- DMBT1 (deleted in malignant brain tumors 1)
- EPB41L1 (erythrocyte membrane protein band 4.1 like 1)
- PON1 (paraoxonase 1)
- MST1 (macrophage stimulating 1)
- LY6G6C (lymphocyte antigen 6 family member G6C)
- AK5 (adenylate kinase 5)
- ZFTRAF1 (zinc finger TRAF-type and ring finger containing 1)
- ACKR5 (atypical chemokine receptor 5)
- UTS2 (urotensin 2)
- ADCK2 (aarF domain containing kinase 2)
- RBFOX1 (RNA binding fox-1 homolog 1)
- RARB (retinoic acid receptor beta)
- ADRB3 (adrenoceptor beta 3)
- DRD2 (dopamine receptor D2)
- OR1D2 (olfactory receptor family 1 subfamily D member 2)
- MEFV (MEFV innate immunity regulator, pyrin)
- SSTR5 (somatostatin receptor 5)
- PLK4 (polo like kinase 4)
- PNMA3 (PNMA family member 3)
- MMP25 (matrix metallopeptidase 25)
- C1orf105 (chromosome 1 open reading frame 105)
- RETN (resistin)
- MEF2D (myocyte enhancer factor 2D)
- NFX1 (nuclear transcription factor, X-box binding 1)
- SCAPER (S-phase cyclin A associated protein in the ER)
- OLR1 (oxidized low density lipoprotein receptor 1)
- SNTB1 (syntrophin beta 1)
- HAP1 (huntingtin associated protein 1)
- FOXN3 (forkhead box N3)
- STX7 (syntaxin 7)
- SYCP1 (synaptonemal complex protein 1)
- RUFY3 (RUN and FYVE domain containing 3)
- MFAP5 (microfibril associated protein 5)
- PKP4 (plakophilin 4)
- LCMT2 (leucine carboxyl methyltransferase 2)
- ART1 (ADP-ribosyltransferase 1)
- ZIM2 (zinc finger imprinted 2)
- NPHP1 (nephrocystin 1)
- DTNA (dystrobrevin alpha)
- ZNF688 (zinc finger protein 688)
- LILRA1 (leukocyte immunoglobulin like receptor A1)
- CLEC4E (C-type lectin domain family 4 member E)
- BTBD18 (BTB domain containing 18)
- ZNF639 (zinc finger protein 639)
- ERC1 (ELKS/RAB6-interacting/CAST family member 1)
- ERAP1 (endoplasmic reticulum aminopeptidase 1)
- CLIC5 (CLIC family member 5)
- SATB2 (SATB homeobox 2)
- FUT6 (fucosyltransferase 6)
- CDH19 (cadherin 19)
- LINC00312 (long independently transcribed non-coding RNA 312)
- MX2 (MX dynamin like GTPase 2)
- TNFRSF25 (TNF receptor superfamily member 25)
- OAZ3 (ornithine decarboxylase antizyme 3)
- EFR3B (EFR3 homolog B)
- RGS5 (regulator of G protein signaling 5)
- DNASE1L3 (deoxyribonuclease 1L3)
- VWA5A (von Willebrand factor A domain containing 5A)
- WNK1 (WNK lysine deficient protein kinase 1)
- ZNF287 (zinc finger protein 287)
- ZNF343 (zinc finger protein 343)
- OSR2 (odd-skipped related transciption factor 2)
- IFITM1 (interferon induced transmembrane protein 1)
- FASTKD4 (FASTK mitochondrial RNA regulator 4)
- ZNF334 (zinc finger protein 334)
- FRMD1 (FERM domain containing 1)
- RHOBTB3 (Rho related BTB domain containing 3)
- GSTT2 (glutathione S-transferase theta 2 (gene/pseudogene))
- MMP3 (matrix metallopeptidase 3)
- EGR1 (early growth response 1)
- TRIM10 (tripartite motif containing 10)
- PLCH2 (phospholipase C eta 2)
- NF1 (neurofibromin 1)
- FPR1 (formyl peptide receptor 1)
- SLCO4C1 (solute carrier organic anion transporter family member 4C1)
- AIRE (autoimmune regulator)
- CHRNA2 (cholinergic receptor nicotinic alpha 2 subunit)
- SLC16A10 (solute carrier family 16 member 10)
- FRMD4B (FERM domain containing 4B)
- PCSK6 (proprotein convertase subtilisin/kexin type 6)
- BTRC (beta-transducin repeat containing E3 ubiquitin protein ligase)
- WSB1 (WD repeat and SOCS box containing 1)
- ZBTB20 (zinc finger and BTB domain containing 20)

Decreased expression (96):
- ABHD8 (abhydrolase domain containing 8)
- ABL2 (ABL proto-oncogene 2, non-receptor tyrosine kinase)
- ACE (angiotensin I converting enzyme)
- ADAM2 (ADAM metallopeptidase domain 2)
- ARHGAP22 (Rho GTPase activating protein 22)
- ARHGEF16 (Rho guanine nucleotide exchange factor 16)
- ARHGEF26 (Rho guanine nucleotide exchange factor 26)
- ATAD5 (ATPase family AAA domain containing 5)
- C22orf46P (chromosome 22 open reading frame 46, pseudogene)
- CAPN15 (calpain 15)
- CASP5 (caspase 5)
- CASS4 (Cas scaffold protein family member 4)
- CBLIF (cobalamin binding intrinsic factor)
- CBX8 (chromobox 8)
- CCDC106 (coiled-coil domain containing 106)
- CCNT1 (cyclin T1)
- CD68 (CD68 molecule)
- CIAO3 (cytosolic iron-sulfur assembly component 3)
- CLDN1 (claudin 1)
- CORO1A (coronin 1A)
- CPSF7 (cleavage and polyadenylation specific factor 7)
- CXCL3 (C-X-C motif chemokine ligand 3)
- DDIT3 (DNA damage inducible transcript 3)
- DMTN (dematin actin binding protein)
- DSPP (dentin sialophosphoprotein)
- ENTPD5 (ectonucleoside triphosphate diphosphohydrolase 5)
- FLJ21369
- FOXA1 (forkhead box A1)
- FRMPD1 (FERM and PDZ domain containing 1)
- GALNT14 (polypeptide N-acetylgalactosaminyltransferase 14)
- GRINA (glutamate ionotropic receptor NMDA type subunit associated protein 1)
- GSTA3 (glutathione S-transferase alpha 3)
- H2AC13 (H2A clustered histone 13)
- H2AC14 (H2A clustered histone 14)
- H2AC15 (H2A clustered histone 15)
- H2BC15 (H2B clustered histone 15)
- HIVEP3 (HIVEP zinc finger 3)
- HOXC13 (homeobox C13)
- IRF2BP1 (interferon regulatory factor 2 binding protein 1)
- KANSL3 (KAT8 regulatory NSL complex subunit 3)
- KHDRBS2 (KH RNA binding domain containing, signal transduction associated 2)
- KIAA0319L (KIAA0319 like)
- KLF13 (KLF transcription factor 13)
- KRT20 (keratin 20)
- KRT86 (keratin 86)
- LIME1 (Lck interacting transmembrane adaptor 1)
- LIMS2 (LIM zinc finger domain containing 2)
- LOC100287590
- LPAR4 (lysophosphatidic acid receptor 4)
- LRRC61 (leucine rich repeat containing 61)
- LY6D (lymphocyte antigen 6 family member D)
- MAP4K2 (mitogen-activated protein kinase kinase kinase kinase 2)
- MBL1P (mannose binding lectin 1, pseudogene)
- MGP (matrix Gla protein)
- MTCP1 (mature T cell proliferation 1)
- MTSS2 (MTSS I-BAR domain containing 2)
- MVP (major vault protein)
- MXRA8 (matrix remodeling associated 8)
- MYL9 (myosin light chain 9)
- MYO1F (myosin IF)
- NOL6 (nucleolar protein 6)
- NOTCH1 (notch receptor 1)
- NSUN6 (NOP2/Sun RNA methyltransferase 6)
- NUDT2 (nudix hydrolase 2)
- PCDH12 (protocadherin 12)
- PCOLCE (procollagen C-endopeptidase enhancer)
- PCOTH (prostate and testis expressed opposite C1QTNF9B and MIPEP)
- PCYT2 (phosphate cytidylyltransferase 2, ethanolamine)
- PHC1 (polyhomeotic homolog 1)
- PPP2R3B (protein phosphatase 2 regulatory subunit B''beta)
- PRICKLE3 (prickle planar cell polarity protein 3)
- PRSS12 (serine protease 12)
- PRSS53 (serine protease 53)
- PTGS2 (prostaglandin-endoperoxide synthase 2)
- RUNX1-IT1 (RUNX1 intronic transcript 1)
- S1PR1 (sphingosine-1-phosphate receptor 1)
- SAYSD1 (SAYSVFN motif domain containing 1)
- SBNO2 (strawberry notch homolog 2)
- SCIN (scinderin)
- SLN (sarcolipin)
- STEAP4 (STEAP4 metalloreductase)
- STIM1 (stromal interaction molecule 1)
- SUGCT (succinyl-CoA:glutarate-CoA transferase)
- TINAGL1 (tubulointerstitial nephritis antigen like 1)
- TLN1 (talin 1)
- TMPRSS4 (transmembrane serine protease 4)
- TNS2 (tensin 2)
- TRMT9B (tRNA methyltransferase 9B (putative))
- TTLL1 (TTL family tubulin polyglutamylase complex subunit L1)
- TUBA3C (tubulin alpha 3c)
- VEGFB (vascular endothelial growth factor B)
- ZNF205 (zinc finger protein 205)
- ZNF408 (zinc finger protein 408)
- ZNF574 (zinc finger protein 574)
- ZNF667 (zinc finger protein 667)
- ZYX (zyxin)
